Hesperidin_NCI-H2347
Homo sapiens, Harmonizome dataset Tahoe Therapeutics Tahoe 100M Perturbation Atlas

Hesperidin perturbation in NCI-H2347 cell line (Tahoe Therapeutics)

Set type: drug perturbation
Association: gene-drug perturbation associations by differential expression of gene following drug perturbation
Measurement: gene expression by RNA-seq

Increased expression (100):
NPM1 ASPH DCBLD2 FNDC3B HSP90AB1 HNRNPA1 EEF1A1 TOP2A MAL2 HNRNPA2B1 TBL1XR1 FXR1 TXNRD1 CENPF NCKAP1 DNAJC5 TFG CTNNB1 HMGB2 NUP58 RAD21 ECT2 DHX15 CTNNA1 SET
PEG10 HSP90AA1 GLS2 SMG7 TPM3 ARRDC3 CCNL1 MATR3 IPO7 YWHAE PRKDC SMC4 ATP1B1 PCBP2 AZIN1 MSMO1 KRT7 BIRC3 HSPD1 UBQLN1 SFPQ CCNB1 NAMPT CCT5 TNIP1
DST CYP51A1 HYCC1 USP9X DDX3X HNRNPA3 HNRNPDL ATP13A3 ABTB2 RPS3A ACTR3 BTAF1 TOP2B UBE2E2 RYK PSMD2 OSBPL9 NAA15 DHX9 EREG LDHB MRPL3 SPTBN1 DYRK1A RPS18
ELOVL5 EIF4G1 RAD23B TMEM131L LRRFIP2 CD83 TNPO1 TRIO SCEL ANXA5 APLP2 PAPOLA ZBTB10 TMEM39A NAP1L1 KDM6A TSPAN15 HIVEP2 CLIP4 HELZ EIF4G2 CLINT1 HUWE1 STK24 TFRC

Decreased expression (100):
FTL TMSB10 GAPDH PTMA ACTG1 NDRG1 IFI27 IGFBP3 HSP90B1 LAMB3 RPL35A EIF1 ITGA2 IFI6 MT2A ISG15 SOX4 FBXO32 RPS19 RPLP2 IFITM3 CSTB TPT1 ERO1A RPLP1
HLA-B IFITM1 WSB1 S100A6 RPS29 S100A10 LIMCH1 RPS6 BASP1 RPL8 S100A9 RPL34 RPS8 HLA-A RPS13 P4HA1 GNAS HSPA5 UBC VIM NPEPPS IFI16 RPS27 RPL23 LY6E
ENO2 ZFP36L1 MDK RPS21 SAMD4A TM4SF1 RPL36 ARID4B RPL19 HMGA1 TXNIP RPS23 TPI1 HSPB1 RPS14 TMSB4X POTEF RPL32 RPL28 LMNA RPL37A PARP14 RPL12 LOC112694756 VEGFA
TMEM165 LPP COXFA4L3 YY1 TPM4 RPS3 RBM25 LMO7 EXT1 EFNA5 H1-0 RPS27A FTH1 RRBP1 PKM WASF2 PLAUR GPRC5A KDM5B CD2AP GOLGA4 MAP1B RPL31 RPS10 SMURF1
